Schizophrenia Risk Product Satb2 GSE77005 1
Mus musculus, Enrichr library RNAseq Automatic GEO Signatures Mouse

Study: GSE77005
Set type: genes differentially expressed between conditions of a GEO RNA-seq study

Up-regulated or higher (250):
Plcb2, Ptpn14, Tuba1c, Sms, Extl3, Ndufa7, Ssbp3, Kcnq3, Nhsl1, Bcr, Tmtc4, Klhl34, R3hdm1, Hmgn5, Elfn2, Dnal1, Garem1, Cdk2ap2, Apba3, Large1, NAT6, Fbxl16, Ccdc85c, Nell2, Nat8f3,
Tmem196, Rassf5, Dusp8, Htr1b, Itgb1bp1, Dda1, Bsn, Tmem150c, Cmip, Pde2a, Socs2, Sap130, Calb1, Mgat4a, Slc35f4, Arhgap35, Nalf1, Med29, Il34, Ramp1, Chd3, Hdac5, Mtcl3, Tmem9b, Gpr63,
Rab11fip4, Arhgef17, Mllt1, Ust, Wipf2, Macrod2, Fgf16, Lsm11, Fndc4, Crmp1, St6gal2, Gm4204, Rtl6, Zfand3, Saxo4, Fry, Prickle2, Wscd2, B4galt2, Sox4, Tlk1, Dcakd, Tnfaip8l3, Zfp423, Nrip3,
Ostm1, Rprm, Ndrg3, Nt5dc3, mt-Atp6, Adcy5, GM38400, Shank3, Pom121, Nus1, Tpgs2, Lats2, Cbfa2t3, Ndufaf3, Tmem177, Nlrx1, Rapgef5, Ulk1, Brinp2, Kcnq2, Prr13, Jph3, Lrrtm1, Lifr, Coro7,
Pknox1, Plscr4, Hrk, Rassf10, Plppr4, Cfap20dc, Hacd2, Insyn1, Ccdc71l, Clgn, Itpka, Tmcc2, Trib2, Kcnk2, Plcb1, Nfya, Dnajc28, Dlgap3, Mdga1, Camkk2, Man1a2, Camsap2, Cr2, Atg9a, Pgpep1,
Plcz1, Ppef2, Furin, Fam168a, Rnf19a, Crym, Rinl, Nptxr, Necab2, Ralgds, Pgm2l1, Slc24a3, Sinhcaf, Mapk4, Marchf4, Stum, Mapkapk2, Chst11, Sgsm1, Acap3, Akap5, Ccny, Gucy1b2, Phactr1, Tal1,
Htr5b, Lypd1, Cdk5r1, Megf11, Cnot4, Gm9761, Hps4, Smpd3, Tmem121, Ism1, Pierce1, Neurl1a, Vstm2l, Syvn1, Tnfaip8l2, Nfatc2, Zfp362, Arpc4, Lrrc3, Fgd5, Abhd17c, Bcl9l, Lmo3, Tunar, Osbpl8,
Acot2, Scin, Podn, Spon1, Inpp4a, Bend4, Wsb2, Cdkl2, Kctd12, Doc2b, Ajap1, Nxpe3, Ark2c, Akt1s1, St6gal1, Trhde, Adamts2, Kctd21, Galnt18, Sema3a, Thap7, Spring1, Nos1, Adgra3, Mylk,
Sipa1l1, Rxrg, D430019H16Rik, Tcof1, Sh3tc1, Crcp, Dnah8, Ccdc97, Arpp21, Adra2a, Slc22a3, Zranb3, Sema6c, Celsr2, Gm13456, Oxtr, Penk, Cd36, Grin2b, Arap3, Mgat4b, Dock4, Nog, Myo16, Rapgef1,
Cacnb3, Gtf3c5, Arhgef28, Otogl, Pmepa1, Ctxnd1, Akap13, Adgrl1, Lsamp, Fbh1, St3gal2, Ppp1r2, Samd4b, Mgat4c, Pam, Hivep2, Gng7, Agpat4, Sowaha, Ptpn1, Ctnnbl1, Gm7832, Tbc1d22a, Gal3st3, BC106179

Down-regulated or lower (250):
Armcx5, Chgb, Slc31a2, Erap1, Dclre1b, Oas3, Dlst, Gnl2, BC005561, Stxbp3, Lepr, Rasl11a, Vps33a, Pdzrn4, Gm5148, Echs1, Slc2a9, Herc3, Tlcd2, Uggt2, Etfdh, Ccdc174, Slc11a2, Cercam, Rundc3b,
Tmem178, Tbc1d12, Zap70, Ptbp2, Zfp972, Minar2, Hecw1, Gm3257, Katnbl1, Gucy1b1, Gm10912, Cd83, Stag3, Slc9a9, Camk1d, Rtl4, Nipsnap2, Nudcd1, Slc16a13, Slc50a1, Nop53, Hibch, Mettl6, Mkrn2os, Zfp968,
Tatdn1, Trmt6, Zfp955a, Uxt, Psmb9, Smc4, St8sia4, Nrep, Asxl3, Vmn2r84, Bcap29, Dynlt2b, Selenoo, Zfp566, Nmrk1, Edil3, Gad1, Plcd1, Flrt3, Gorab, Pik3c2a, Meis3, Zfp59, Ppt1, Tmem74,
Zfp945, Hectd3, Kcnb2, Actn2, Ppfibp1, Ift52, Cmbl, Capn12, Uqcc1, Sp140, Ppp4r1l-ps, Gm14421, Slc25a35, Uqcc6, Ddx46, Hnrnpr, Esr1, Rap2b, Prickle1, Dhx58, Zfp639, Gucy2e, Lrrc10b, Fbxo7, Zbed6,
Dscam, Nckap1, Efhc2, Agl, Aldob, GM20671, Smc5, Crhr2, Rft1, Dock7, Cxadr, Hdx, Ppp2r3a, Tceal3, Dusp16, Cyp4f13, Ndufs1, Cep70, Ddx3x, Snx4, Oxr1, Gclc, Ramp3, Aff2, Smarca5,
Necab1, Slc6a8, Isoc1, Ints6, Lurap1, Ppp1r14c, Tceal1, Chchd7, Tom1l1, Maoa, Rpl10, Xrn2, Kbtbd8, Fam184a, Tfrc, RP23-145I16.3, Ccdc82, Twist2, Hmgn2, Trpc5, Zcchc9, Ghsr, Zfand1, Noazfp, Ryr3,
Xpa, Dcst1, Kcnu1, Ppargc1b, Mat2b, Nudt12, Polr1f, Vdac2, Nup54, Lcat, Gars1, Ceacam2, Lactb2, Nbas, St3gal5, Tcerg1, Dtx4, Sgip1, Aldh9a1, Ercc5, Arid4b, Pcdh17, Hnrnpk, Rnf2, Lbr,
Sec24a, Metrnl, Nop56, Ccdc13, Zfp629, Tsn, Mtdh, Aldh6a1, Mios, Senp5, Cmpk2, Tceal6, 2610524H06Rik, Acss2, Iqsec3, Mthfd1, Gpr19, Sgpl1, Rai2, Cdk13, Wnt11, Lcorl, Lrig2, Rpl14-ps1, Adora1,
Zdhhc15, Col5a2, Pik3r3, Sirt1, Mtif2, Lars1, Osbpl9, Fundc2, Gm18290, Rbak, Mpg, Acsl6, Wtap, Ppp1r1a, Tm9sf1, Syndig1, Naglu, Evi5, Id2, Haus4, Arhgap29, Cacnb4, Nifk, 1600012H06Rik, Slc22a15,
Stat1, Efcc1, Epha3, Phf7, Arhgef10l, Rfx5, Frmd5, Lmbrd1, Slc30a1, Klhdc9, Hnrnpd, AI593442, Vipas39, Fam228b, Lgr6, Tipin, Slc4a4, Ptgr2, Paics, Rnf38, Apoo, Dph5, Ccnl1, Msh6, Sdcbp
